Cortex RNA M41 Module (Lightsteelblue1) PMID26900923
Mus musculus, Enrichr library HDSigDB Mouse 2021

Study: PMID:26900923
Set type: gene signatures collected for Huntington's disease research
Resource: https://www.hdinhd.org/

Genes (145):
Aatf, Abracl, Acot10, Actr1a, Adcyap1, Aldh3a2, Alg5, Amfr, Anxa7, Apmap, Arl4c, Armc10, Asb8, Atp6ap1, Atpaf2, Bcas2, Bex1, Bex3, Bhlhe22, Blcap, Bub3, C1qbp, Ccn3, Ccndbp1, Ccne1,
Cct4, Cfap36, Chchd4, Clvs2, Cmpk2, Cnih3, Cnot8, Commd1, Cops6, Coro1c, Crcp, Crmp1, Ctnna2, Ctsl, Cyb5r1, Dcaf12l1, Dctn6, Ddx24, Ddx25, Ddx56, Degs1l, Dlat, Dnajc12, Dtd1, Dym,
Dync1i1, Efnb2, Fam76a, Fbxo21, Fxyd6, Galk2, Gap43, Gdi1, Gid8, Glb1, Glrx, Got1, Gpd1l, Hp1bp3, Ifngr2, Kat5, Lrpap1, Lrrc3b, Maged1, Magee1, Map2k1, Marcks, Mb21d2, Med19, Mesd,
Mgat2, Minpp1, Mmadhc, Mrpl39, Ndufa9, Neurod1, Nicn1, Nif3l1, Nipsnap1, Nsg2, Nub1, Oprl1, Pex11b, Pex19, Pgrmc1, Phf10, Phyh, Pnpo, Polr2d, Ppm1g, Prdx2, Prmt1, Prss12, Prune1, Psma5,
Psmd6, Psmg2, Pspc1, Rac3, Rfxap, Rnaseh2b, Rraga, Rwdd2a, Scg5, Sdhd, Slbp, Slc25a11, Slc25a12, Slc25a5, Slc39a6, Slc49a4, Slc6a15, Slitrk5, Sppl3, Sprn, Sstr1, Stard7, Syt16, Tada2a, Tbrg1,
Thyn1, Timm29, Timp2, Tmem117, Tmem165, Tpd52l1, Tpi1, Trim27, Trim32, Trim35, Tsg101, Tsr2, Ubqln2, Uqcrfs1, Usp5, Utp3, Vps4a, Wbp11, Wdr54, Zcchc12
